Modules of co-essential genes from genome-wide CRISPR screens of cancer cell lines (Wainberg and others, 2021)
Organism: Homo sapiens
Each line gives the genes, then the name.

ANTXRL, FAM104A, OR6B2, SMR3B, SORBS2, UGT2A3 -> Module 1440
ABCB6, ASIC4, C2orf57, CXCR2, FAM134A, GPBAR1, HTR2B, IGFBP2, MARCH4, OBSL1, OR6F1, SLC23A3, SLC4A3, TMBIM1, VIL1 -> Module 1441
C10orf107, C1orf52, OR1S1, OR6K3, SYNPO2L, TRIM36 -> Module 1442 (enriched for regulation of microtubule cytoskeleton organization)
ABCG4, ADAMTS15, ADAMTS8, APLP2, APOA1, BACE1, BLID, C11orf45, C11orf88, CCDC153, CLDN25, DSCAML1, IGSF9B, KCNJ1, MFRP, MPZL3, NLRX1, OR10G9, OR6T1, OR6X1, PANX3, PDZD3, SPATA19, THY1, THYN1, TMEM136, UBASH3B, UPK2 -> Module 1443 (enriched for cholesterol efflux)
AGBL3, ARHGEF35, ARHGEF5, ATP6V0A4, BRAF, CPA1, CTAGE4, EPHB6, FAM131B, GRM8, OR6V1, OR9A2, OR9A4, PODXL, PRSS1, PRSS37, PRSS58, RAB19, SLC37A3, TAS2R3, TAS2R41, TAS2R60, TRPV5, WEE2, ZNF783 -> Module 1444 (enriched for detection of chemical stimulus involved in sensory perception of bitter taste)
ABCG4, ESAM, FAM118B, FEZ1, KCNJ1, OR6M1, OR6X1, OR8B2, OR8B4, OR8D1, PANX3, PATE2, PATE3, SIAE, SLC37A2, TMEM136 -> Module 1445 (enriched for odorant binding)
CELA2B, CYP4A22, CYP4Z1, LURAP1, NAT8, NUTM2B, OR8K5, SFTPA1, SFTPA2 -> Module 1446 (enriched for developmental process)
OR2G6, OR2L8, OR2M7, OR2T2, OR2T27, OR2T35, OR9G1, OR9G4 -> Module 1447 (enriched for olfactory receptor activity)
CEACAM6, EDNRA, OR51T1, OR9Q2, SRRM1 -> Module 1448 (enriched for neural crest cell development)
FMNL3, LGI3, OSCAR, PCSK4, SLC6A9, UGT1A6, ZNF570, ZNF681 -> Module 1449
CORO2A, OSR1, SAA2, TUSC1, ZCCHC3 -> Module 1450 (enriched for high-density lipoprotein particle)
ATM, CDKN1A, CHEK2, DDX31, MDM2, MDM4, OTUB1, PPM1D, RPS27L, TP53, TP53BP1, UBE2D3, USP28, USP7, WDR89, XRCC4 -> Module 1451 (enriched for cellular response to gamma radiation)
ATP6V1C1, BOP1, COX6C, EIF3E, EIF3H, EMC2, ENY2, INTS8, KIAA1429, MED30, MRPL13, MRPS28, MTBP, MTERF3, NBN, POLR2K, POP1, RAD21, RPL30, RPL7, RPL8, RPS20, RRS1, TAF2, TCEB1, TGS1, UQCRB, UTP23 -> Module 1452 (enriched for polysomal ribosome)
ACTL6B, CHST5, MLKL, PAFAH1B3, PPP1R9A, PRR35, RNF14, SYCE1L -> Module 1453
AFP, EFNA5, KLHL2, PAM, RAD51AP2, SH3RF1, SLCO4C1, TNFAIP8, TPP2, TTC32 -> Module 1454 (enriched for negative regulation of cysteine-type endopeptidase activity involved in apoptotic process)
ARID4B, FAM60A, ING1, ING2, KAT7, PAN2, PAN3, SAP130, SAP30, SIN3A, STAT6, SUDS3 -> Module 1455 (enriched for histone deacetylase activity)
KLK1, MS4A6E, PANX2, PLEKHA4, PRR19, RPRD1A -> Module 1456
CCDC91, ITPRIP, LRIT1, MFNG, OPN4, PAPLN, PIK3AP1, RARRES1, TLL2, VTI1A, ZFYVE27 -> Module 1457 (enriched for integral component of endoplasmic reticulum membrane)
ABI3BP, INPP5J, OR52L1, PAQR5, SCRN3, SERP1, TMEM59, TRIM59 -> Module 1458
ABCG4, ACAD8, ADAMTS15, ADAMTS8, APOA1, BLID, C11orf45, CCDC153, DSCAML1, FAM118B, GLB1L3, GRIK4, IGSF9B, KCNJ1, MFRP, OR10G9, OR6X1, OR8D2, PANX3, PATE4, SCN3B, SNX19, SPATA19, THYN1, TMEM136, TRIM29, UBASH3B -> Module 1459 (enriched for cholesterol efflux)
FOXO1, GNAI2, LPAR1, MYF5, PAX7, PIK3CD, RRAS2, SEMA4C, SEMA7A, TRIO, TULP4 -> Module 1460 (enriched for semaphorin receptor binding)
CD3EAP, CLASRP, ERCC2, GEMIN7, GRWD1, LENG1, NUP62, PAXBP1, PNISR, PNKP, PPP1R8, PRPF31, RUVBL2, SAE1, SNRNP70, SYMPK -> Module 1461 (enriched for MLL1 complex)
CHRNA9, LAMC2, OR2V2, PCCB, RAB24, RMND5B, SLC9A9 -> Module 1462
FCHSD1, HK3, LRRTM2, PCDHA10, PCDHA13, PCDHA3, PCDHA4, PCDHA5, PCDHA6, PCDHA7, PCDHA9, PCDHB11, PCDHB12, PCDHB13, PCDHB15, PCDHB16, PCDHB7, PCDHGA10, PCDHGA2, PCDHGA3, PCDHGA5, PCDHGA6, PCDHGB1, PCDHGB2, PCDHGB3, PCDHGB4, PSD2, SLC4A9 -> Module 1463 (enriched for homophilic cell adhesion via plasma membrane adhesion molecules)
CASP9, DOK3, FAM131C, MKNK1, MMP23B, PCDHB1, TMEM82, TSPAN17 -> Module 1464
AGBL4, CDC23, DCTN4, HARS, LARS, NSA2, NUF2, PCDHB10, POLR1B, PSMA4, RARS, RPF2, SKP1, WDR55 -> Module 1465 (enriched for tRNA aminoacylation for protein translation)
ABLIM3, APBB3, CAMK2A, DPYSL3, FCHSD1, HBEGF, IRGM, PCDHA12, PCDHA13, PCDHA4, PCDHA5, PCDHA6, PCDHA7, PCDHB11, PCDHB14, PCDHB15, PCDHB16, PCDHB3, PCDHB5, PCDHB6, PCDHGA10, PCDHGA11, PCDHGA2, PCDHGA5, PCDHGA6, PCDHGA7, PCDHGA8, PCDHGB1, PCDHGB2, PCDHGB3, PCDHGB4, PSD2, RELL2, SLC4A9 -> Module 1466 (enriched for homophilic cell adhesion via plasma membrane adhesion molecules)
FCHSD1, PCDH12, PCDHA12, PCDHA13, PCDHA3, PCDHA4, PCDHA5, PCDHA6, PCDHA7, PCDHA9, PCDHB11, PCDHB12, PCDHB13, PCDHB15, PCDHB16, PCDHB5, PCDHB6, PCDHB7, PCDHB8, PCDHGA10, PCDHGA2, PCDHGA3, PCDHGA4, PCDHGA5, PCDHGA6, PCDHGA8, PCDHGB1, PCDHGB2, PCDHGB3, PCDHGB4, SLC4A9 -> Module 1467 (enriched for homophilic cell adhesion via plasma membrane adhesion molecules)
AMIGO2, COBLL1, DAAM1, FGB, IFIH1, PCDHGB6 -> Module 1468 (enriched for actin monomer binding)
APBB3, C5orf15, CDC25C, DPYSL3, HBEGF, PCDHA13, PCDHA4, PCDHA5, PCDHA7, PCDHB6, PCDHGA5, PCDHGA6, PCDHGB7, PDLIM4, PLAC8L1, PURA, RELL2, SIMC1, SLC22A5, SOWAHA, SPATA24 -> Module 1469 (enriched for filamentous actin)
ABLIM3, APBB3, ARSI, CAMK2A, DPYSL3, FAM153A, FCHSD1, HBEGF, IRGM, PCDHA13, PCDHA4, PCDHA5, PCDHA6, PCDHA7, PCDHB11, PCDHB14, PCDHB15, PCDHB16, PCDHB6, PCDHGA10, PCDHGA11, PCDHGA2, PCDHGA4, PCDHGA5, PCDHGA6, PCDHGA7, PCDHGA8, PCDHGA9, PCDHGB1, PCDHGB2, PCDHGB3, PCDHGB4, PCDHGC4, PSD2, RELL2, SIL1, SLC4A9, SRA1, TIGD6 -> Module 1470 (enriched for homophilic cell adhesion via plasma membrane adhesion molecules)
AEBP2, DOT1L, EED, EZH2, ING5, JADE2, KMT2A, MEAF6, MEN1, MLLT10, OTUB1, PCGF3, PSIP1, RING1, SUZ12, UBE2E1, UBE2E3 -> Module 1471 (enriched for negative regulation of gene expression, epigenetic)
ADAMTS6, ANKRD31, ANKRD34B, ANKRD55, ARHGEF28, ARSB, ARSK, ATP6AP1L, BHMT, C5orf64, CAST, CD180, CDC20B, CMYA5, CRHBP, DMGDH, ERBB2IP, F2R, F2RL2, FAM151B, FAM159B, FAM169A, FAM81B, FST, GAPT, GIN1, GPR98, GPX8, GZMK, HSPB3, IL31RA, ITGA1, ITGA2, JMY, MAST4, MIER3, MTX3, NDUFAF2, NDUFS4, PCSK1, PPAP2A, RAB3C, RNF180, SETD9, SGTB, SMIM15, SNX18, SPATA9, SPZ1, TRIM23, VCAN -> Module 1472
CACNG4, DUSP28, EMC8, PDE5A, SLC7A13, TMEM144, TSPYL1 -> Module 1473
AAGAB, AFTPH, AP1B1, AP1G1, AP1M1, GAPVD1, HEATR5B, IL17C, NEU4, PDE6C -> Module 1474 (enriched for regulation of defense response to virus by virus)
BAIAP3, C16orf13, C1QTNF8, CACNA1H, CAPN15, CLCN7, DECR2, FAM173A, FBXL16, GNPTG, HAGH, HAGHL, HBA1, HBQ1, HN1L, HS3ST6, ITFG3, LUC7L, METRN, MSLN, MSRB1, NME3, NME4, NOXO1, PAQR4, PDIA2, PRR25, RAB26, RAB40C, RGS11, RHBDL1, RNF151, RPUSD1, SSTR5, TMEM8A, TPSAB1, TPSG1, UNKL, WDR90, WFIKKN1 -> Module 1475 (enriched for hydrogen peroxide catabolic process)
ADPRHL2, AGO1, AGO3, AGO4, AGTRAP, ATPIF1, AZIN2, BSDC1, C1QB, CATSPER4, CCDC28B, DCDC2B, EVA1B, EXTL1, FAAH, FABP3, FAM229A, FAM76A, FCN3, FNDC5, GJA4, GJB3, GJB4, GPR3, HPCA, IFI6, KDF1, KIAA0319L, LAPTM5, LCK, MTFR1L, NKAIN1, PDIK1L, PEF1, PTAFR, S100PBP, SESN2, SFN, SMPDL3B, SRSF4, TEKT2, TMEM234, TMEM39B, TRNP1, TSSK3, ZMYM1, ZNF362, ZSCAN20 -> Module 1476 (enriched for miRNA binding)
CGB7, GAR1, PDLIM5, PURB, RANBP10, RMND5A -> Module 1477 (enriched for telomerase RNA binding)
CCDC84, ESCO1, KDM3B, PDS5A, PDS5B, ZNF654 -> Module 1478 (enriched for chromosome, centromeric region)
AKR1B1, C7orf49, COMMD1, FAM126A, INADL, PDXP -> Module 1479 (enriched for Golgi to plasma membrane transport)
